Organism: Homo sapiens
Source: Harmonizome dataset LINCS L1000 CMAP Chemical Perturbation Consensus Signatures
Set type: small molecule perturbation
Association: gene-small molecule associations by differential expression of gene following small molecule perturbation
Measurement: gene expression by L1000 assay

Increased expression (22):
- PLCB3 (phospholipase C beta 3)
- RAB40A (RAB40A, member RAS oncogene family)
- SLC22A3 (solute carrier family 22 member 3)
- CLSTN2 (calsyntenin 2)
- NOP53 (NOP53 ribosome biogenesis factor)
- PGLS (6-phosphogluconolactonase)
- STAT5B (signal transducer and activator of transcription 5B)
- BCL2L14 (BCL2 like 14)
- LYN (LYN proto-oncogene, Src family tyrosine kinase)
- CDH17 (cadherin 17)
- WRNIP1 (WRN helicase interacting protein 1)
- SRC (SRC proto-oncogene, non-receptor tyrosine kinase)
- KXD1 (KxDL motif containing 1)
- MAP1LC3C (microtubule associated protein 1 light chain 3 gamma)
- OCRL (OCRL inositol polyphosphate-5-phosphatase)
- CD2AP (CD2 associated protein)
- DAXX (death domain associated protein)
- DEFA6 (defensin alpha 6)
- GPR37L1 (G protein-coupled receptor 37 like 1)
- TOX (thymocyte selection associated high mobility group box)
- APBB2 (amyloid beta precursor protein binding family B member 2)
- NR2F6 (nuclear receptor subfamily 2 group F member 6)

Decreased expression (31):
- MAT2A (methionine adenosyltransferase 2A)
- CCDC86 (coiled-coil domain containing 86)
- PROP1 (PROP paired-like homeobox 1)
- PLK1 (polo like kinase 1)
- CELA3A (chymotrypsin like elastase 3A)
- TLR4 (toll like receptor 4)
- SLC1A4 (solute carrier family 1 member 4)
- TAPT1 (transmembrane anterior posterior transformation 1)
- MAP7D3 (MAP7 domain containing 3)
- SLC22A14 (solute carrier family 22 member 14)
- SLC2A9 (solute carrier family 2 member 9)
- MT2A (metallothionein 2A)
- MAP3K7CL (MAP3K7 C-terminal like)
- PNLIPRP1 (pancreatic lipase related protein 1)
- ELOVL6 (ELOVL fatty acid elongase 6)
- FBXL18 (F-box and leucine rich repeat protein 18)
- S100A11 (S100 calcium binding protein A11)
- CR1 (complement C3b/C4b receptor 1 (Knops blood group))
- UBXN4 (UBX domain protein 4)
- GNB3 (G protein subunit beta 3)
- MCTP1 (multiple C2 and transmembrane domain containing 1)
- CAST (calpastatin)
- SLFN12 (schlafen family member 12)
- SLC14A1 (solute carrier family 14 member 1 (Kidd blood group))
- CNGA1 (cyclic nucleotide gated channel subunit alpha 1)
- ABCE1 (ATP binding cassette subfamily E member 1)
- CPSF7 (cleavage and polyadenylation specific factor 7)
- CDC25B (cell division cycle 25B)
- THEMIS2 (thymocyte selection associated family member 2)
- KIAA0753 (KIAA0753)
- SLC26A10P (solute carrier family 26 member 10, pseudogene)

Gene set: BRD-K33284065
